Set: BRD-K79090631_CGP-60474_HEPG2_24_h_0.04_um
Species: Homo sapiens
Database: Harmonizome dataset LINCS L1000 CMAP Signatures of Differentially Expressed Genes for Small Molecules
Set type: small molecule perturbation
Association: gene-small molecule associations by differential expression of gene following small molecule perturbation
Measurement: gene expression by L1000 assay

Increased expression (316):
TIMP1, PROCR, MAN2B1, SOCS3, TFF3, ITGAM, IRF8, DYRK2, ALDH6A1, CERS6, MECOM, FABP4, SSX1, IL6ST, ATP1A1, SCD5, MED13L, KCTD12, GPR183, PROS1, ACBD3, PDLIM5, LIMA1, EEF1A2, FOSL1,
GABARAPL1, ZNF136, CCDC6, RNMT, RUFY3, SERPINB5, PEG3, IER3, CCR7, FOSB, TNC, POMGNT1, P4HTM, ASPN, QPCT, APLP2, CXCL9, TTC3, NQO1, GUSB, WDTC1, PDK4, TSPAN6, RALGDS, TPP1,
IKZF1, TIAM1, GNS, ZFPM2, TM2D1, BCL10, ALDH1A3, ABHD14A, PDZK1, HHEX, DUSP14, F13A1, MT1E, COL10A1, TMSB15A, SFN, NUPR1, IER5, TIGAR, IFITM1, SFRP4, PDGFC, MYOF, GAD1, TMC5,
DUSP22, MME, PEA15, STC1, BMP2, BANK1, DUSP5, CPVL, AMPH, SCPEP1, RIOK3, ACTN1, HSPA1A, GM2A, GADD45B, FMO2, TNFAIP6, PBX3, F8, RPL36, S100A10, PHLDA1, FCER1G, FCMR, MT2A,
PIR, FCGR1BP, PLA2G15, ESR1, CGRRF1, TFF1, FBP1, CDK5R1, TPD52L1, DUSP10, STK17A, APOBEC3G, ZNF91, ZBTB43, TXNIP, GNAL, CHERP, CCDC86, TNFAIP2, CAPN1, IL6, SFRP1, NQO2, TMED3, GFPT2,
SERPINA1, PLAC8, MINDY1, TUSC3, FOLR1, TGFA, PALLD, CRTAP, MDM2, CUTA, CD320, CDKN1A, ZMAT3, LRPAP1, GLUL, COCH, METRN, BCL6, ITK, AMOTL2, SLC1A3, NDUFA1, MLF1, GSTM3, DDIT3,
IL2RA, SCARB1, PTX3, TYROBP, FAM107A, STX12, MAOA, ZNF264, HLA-E, ADO, STC2, VDAC1, BAG3, AHCYL1, LCP1, HBEGF, AOX1, HSPB8, MDFIC, IDS, EMP1, COL11A1, HLA-C, PTGDS, SPRY2,
HTATIP2, MACROH2A1, BHLHE41, DRAP1, GAA, ANXA1, SLC12A8, HMOX1, ALOX15B, PSTPIP2, LRP10, NELL2, OGFOD3, TXNRD1, GALNT12, LOX, ZNF7, ACAA1, CTSD, AKAP8, KCND3, SESN1, TAP1, CELF2, SERPINB9,
RTN1, GABRE, PTHLH, MAN2B2, TRIM22, CYP27B1, PIGT, LY75, EIF3I, MAFB, RRAGC, TRPS1, GBP1, ABHD4, SOX9, MEG3, GSDME, CST3, NAP1L2, HLA-A, TWF2, EGR2, EGFL6, CCN1, FDXR,
HNRNPL, RUNX1T1, GPNMB, TAGLN2, MEIS2, CLCN4, IRX5, CASP1, HLA-B, RALA, CLDN10, ADGRL1, SH3BGRL3, SNAI2, XIST, CD52, COL5A2, RSRC2, PER3, FASTKD5, E2F2, SSPN, PHLDA2, HLA-DPA1, HBB,
ELANE, C3orf52, IGFBP2, ALDH5A1, RCAN1, FOXJ3, EGR1, ZBTB35, PTN, SERTAD2, ITPR1, TP53TG1, ATP6V0E2, LGALS2, INPP1, GRN, TRAK2, GPATCH8, SUSD4, SLC67A1, ACKR3, TWIST1, PAK6, ENO1, ZNF430,
POLR2L, KLHDC10, KCNJ16, DNTTIP2, RAC2, MAFF, TENT5A, HLA-DQA1, CD55, HSPA4L, HOMER1, WEE1, VARS1, ZNF468, CXCL13, MICALL1, MMP12, BLMH, PPL, ME1, SPARCL1, GADD45A, KDM4B, MMP19, IFI30,
CCR1, CLDN4, UCHL1, IL2RB, SERPINE1, LAPTM4B, PER2, CLEC2B, OLFM4, APOE, 1060P11.3, GCLC, HSP90B1, CLU, ARHGEF3, DDOST

Decreased expression (256):
ACD, ACSL3, ADAR, ADGRG2, ADGRG6, AEBP1, AFP, AGFG1, AHNAK2, AKAP1, AKR1C1, AKR1C2, ALCAM, APOD, AQP3, ARHGDIA, ASS1, ATP1B1, AURKB, BEX1, BSG, C14orf132, C2CD5, CALML5, CALR,
CARHSP1, CASP7, CBX3, CCL20, CCNA2, CCNB2, CD24, CD2AP, CDC123, CDC20, CDC25B, CDH2, CEACAM5, CEACAM6, CEBPA, CHEK2, CHORDC1, CIT, CKS2, CLIC4, CLPX, CMAHP, CNN3, CNOT7, COL1A2,
COL9A3, CPA3, CPB2, CXCL12, CXCL5, CYB5R2, CYBA, CYP3A5, CYTL1, DCK, DCN, DDX3Y, DLGAP5, DLK1, DNAJA1, DNAJB1, DPYSL2, EBP, EIF1AY, EIF5A, ENPP1, EPHA3, ERBB2, ERBB3, EZH2,
FABP7, FADS1, FASN, FCGBP, FDPS, FERMT1, FGA, FGB, FGG, FGL1, FSTL1, GGCT, GINS1, GINS2, GLRX, GLS, GYG1, HAL, HEATR1, HELLS, HMGA2, HMGB1, HMGB3, HMGCS1, HMMR,
HPGD, HSD17B11, HSPA8, ICAM2, ID3, IDH2, IDI1, IFITM2, IFITM3, IGFBP1, IGFBP4, IGHM, IGKC, IGKV1-5, IGL, IL1R1, IL1R2, IMPA2, IPO13, JCHAIN, JMJD6, KHDRBS3, KLF2, KLK11, KPNA2,
KRT1, LBR, LIMS1, LTBP1, LTF, LYPLA1, MAD2L1, MAGED2, MAL, MAN1A1, MAP4K4, MARCKS, MCAM, MCM3, ME2, MEGF9, MELK, MGLL, MKNK1, MMD, MTUS1, NARF, NARS1, NASP, NEAT1,
NMI, NPY, NR1H2, NR2F2, NR4A1, NREP, NUDT9, NUP88, PADI2, PAICS, PAPSS2, PCDH9, PCM1, PDCD10, PDE8A, PGM1, PID1, PLA2G2A, PLCXD1, PLEKHM1, PLK1, PLPP3, PNP, POLE2, PPP2R3C,
PRDX2, PRODH, PROM1, PSMG1, PTPN12, PTPRK, PXMP2, RANBP1, RAPGEF2, RAPGEF5, RARRES2, RASSF2, RBPMS, RDX, RFC3, RFTN1, RGS13, RHOBTB3, RPS4Y1, S100A7, S100P, SAA4, SACM1L, SCD, SCEL,
SCRG1, SEPHS1, SERPINA3, SERPINF1, SIK1, SLC29A1, SLC2A10, SLC39A8, SLC43A1, SLIT2, SMAD1, SNRPB, SORL1, SOSTDC1, SPTAN1, SPTBN1, SPTSSA, SRGN, ST6GAL1, STMN1, TACC2, TCF4, TCF7L2, TF, TGFBR2,
THBS2, TIA1, TLE1, TLE4, TM4SF1, TMEM100, TMEM123, TMPO, TNS3, TOP2A, TPM1, TSPAN13, TUBA1A, TUBB, TUBB2A, TUBB3, TUBB4B, TXLNA, TYRP1, UBAP2, UBE2C, UBE3C, UGT2B17, USP6NL, VCAN,
VRK1, XBP1, XPO1, YWHAE, YWHAH, ZMYM2
